Organism: Homo sapiens
Source: Harmonizome dataset LINCS L1000 CMAP Chemical Perturbation Consensus Signatures
Set type: small molecule perturbation
Association: gene-small molecule associations by differential expression of gene following small molecule perturbation
Measurement: gene expression by L1000 assay

Increased expression (3):
- MAP7 (microtubule associated protein 7)
- IMPA2 (inositol monophosphatase 2)
- FSTL1 (follistatin like 1)

Decreased expression (4):
PCNA, TYMS, MAMLD1, MMP8

Set: BRD-A01434304
